Organism: Homo sapiens
Source: Enrichr library LINCS L1000 Chem Pert
Set type: genes differentially expressed after treatment with a drug or compound
Resource: https://clue.io/

Up-regulated or higher (113):
AAK1 ABCA5 ABCA6 ABCD3 ACLY ADGRE5 ADH5 ADSL AKR1C2 ALG8 ANP32A AP3S2 APEH ARID5A ASRGL1 ATP1A1 ATP2B1 ATP6V1E1 AURKA BTF3P11 BTNL2 C1QA C2CD5 C5 CA14
CACNG4 CAV2 CCL25 CDC14A CDH3 CHMP4A CNOT6 COPS7B COPS8 COPZ2 COQ8A CYP2A7P1 DICER1 DIPK2B DLGAP4 DNAH17 DNAJC6 DNMT3L DNTTIP2 DRD2 DSG2 EAF2 EIF1AX EIF4B EPS8L1
FBXL12 FBXO9 GABRB3 GLP2R GRID2 GRM4 HAUS5 HEY1 HSD17B11 HSPH1 HTR2C HTR3A HUNK HUS1 IGFBP1 IGHM IL6ST ITGA4 ITPR1 JUN KERA LILRB3 LIMCH1 LOC220594 LONP2
MAIP1 MNAT1 MRPS12 NABP1 NOS3 NOTCH1 NOX4 NPM1 NPM3 NR0B2 NSUN6 PCLAF PDE3B PKP3 PLK1 PRDX6 PTGDR PXMP2 RBM15B RNASEH2A SIRT3 SLC27A3 SLC29A1 SLC30A10 SMYD3
SPEN STX1A TAOK2 TBC1D1 TCERG1 TCP10L3 TLR5 TMEM50A TNK2 TRIM13 UBQLN2 UTP14A ZC3H7B

Down-regulated or lower (71):
- DENND3 (DENN domain containing 3)
- CAP2 (cyclase associated actin cytoskeleton regulatory protein 2)
- CEP85 (centrosomal protein 85)
- ADCY9 (adenylate cyclase 9)
- EBP (EBP cholestenol delta-isomerase)
- LHCGR (luteinizing hormone/choriogonadotropin receptor)
- EGFR (epidermal growth factor receptor)
- COPZ1 (coat protein complex I subunit zeta 1)
- ATP5MJ (ATP synthase membrane subunit j)
- BCAT1 (branched chain amino acid transaminase 1)
- ACAA2 (acetyl-CoA acyltransferase 2)
- STAT5B (signal transducer and activator of transcription 5B)
- ATP6V0C (ATPase H+ transporting V0 subunit c)
- EED (embryonic ectoderm development)
- TMEM267 (transmembrane protein 267)
- ELAVL4 (ELAV like RNA binding protein 4)
- DHRS9 (dehydrogenase/reductase 9)
- AKR1A1 (aldo-keto reductase family 1 member A1)
- SERPINA6 (serpin family A member 6)
- CDK16 (cyclin dependent kinase 16)
- CCL18 (C-C motif chemokine ligand 18)
- RAB27A (RAB27A, member RAS oncogene family)
- RRP1B (ribosomal RNA processing 1B)
- RAB3GAP2 (RAB3 GTPase activating non-catalytic protein subunit 2)
- GALE (UDP-galactose-4-epimerase)
- ELK1 (ETS transcription factor ELK1)
- ADCY1 (adenylate cyclase 1)
- EGLN1 (egl-9 family hypoxia inducible factor 1)
- ALDOA (aldolase, fructose-bisphosphate A)
- AKIRIN2-AS1
- C14orf93 (chromosome 14 open reading frame 93)
- BBS4 (Bardet-Biedl syndrome 4)
- DBR1 (debranching RNA lariats 1)
- LSR (lipolysis stimulated lipoprotein receptor)
- ATP2A3 (ATPase sarcoplasmic/endoplasmic reticulum Ca2+ transporting 3)
- TSPAN3 (tetraspanin 3)
- H3C8 (H3 clustered histone 8)
- PCM1 (pericentriolar material 1)
- FCER1G (Fc epsilon receptor Ig)
- BABAM2 (BRISC and BRCA1 A complex member 2)
- FBXW4P1 (F-box and WD repeat domain containing 4 pseudogene 1)
- DDX3X (DEAD-box helicase 3 X-linked)
- CACNA1I (calcium voltage-gated channel subunit alpha1 I)
- CCNF (cyclin F)
- PTPN14 (protein tyrosine phosphatase non-receptor type 14)
- GRM1 (glutamate metabotropic receptor 1)
- DENR (density regulated re-initiation and release factor)
- ASGR2 (asialoglycoprotein receptor 2)
- VARS1 (valyl-tRNA synthetase 1)
- BTC (betacellulin)
- ESS2 (ess-2 spliceosome associated protein)
- ZNF443 (zinc finger protein 443)
- BAHD1 (bromo adjacent homology domain containing 1)
- CACNB1 (calcium voltage-gated channel auxiliary subunit beta 1)
- FMO2 (flavin containing dimethylaniline monoxygenase 2)
- CUL3 (cullin 3)
- BPESC1 (blepharophimosis, epicanthus inversus and ptosis candidate 1)
- USP22 (ubiquitin specific peptidase 22)
- GPRASP3 (G protein-coupled receptor associated sorting protein family member 3)
- TGM1 (transglutaminase 1)
- AKR7A2 (aldo-keto reductase family 7 member A2)
- LDB3 (LIM domain binding 3)
- RFX5 (regulatory factor X5)
- ZNHIT2 (zinc finger HIT-type containing 2)
- GOLPH3 (golgi phosphoprotein 3)
- MPP3 (MAGUK p55 scaffold protein 3)
- GAP43 (growth associated protein 43)
- NGRN (neugrin, neurite outgrowth associated)
- ANK2 (ankyrin 2)
- KCNS3 (potassium voltage-gated channel modifier subfamily S member 3)
- HMGN2 (high mobility group nucleosomal binding domain 2)

Set: CPC006 SKMEL28 6H-ro 28-1675 ?-160.0
